Organism: Homo sapiens
Source: Harmonizome dataset NIBR DRUG-seq U2OS MoA Box Gene Expression Profiles
Set type: drug perturbation
Association: gene-drug perturbation associations by differential expression of gene following drug perturbation
Measurement: gene expression by RNA-seq

Increased expression (1):
RPS9

Decreased expression (2):
- POLR2M (RNA polymerase II subunit M)
- TLK2 (tousled like kinase 2)

Gene set: BE-58-FC64_1uM
Dose=1uM, 1-(8-(3-Cyanophenyl)-1,7-naphthyridin-6-yl)piperidine-4-carboxylic acid, Phosphodiesterase PDE4D Inhibitors targeting PDE4D (Novartis, 9998837)
Link: https://pubchem.ncbi.nlm.nih.gov/compound/9998837
